# NN-Dimethylformamide-700 mg/kg in Saline-Rat-Liver-1d

Organism: Rattus norvegicus
Source: Enrichr library DrugMatrix
Set type: genes differentially expressed in rat or human cells and tissues after a compound
Resource: https://ntp.niehs.nih.gov/drugmatrix/

Up-regulated or higher (290):
Abcc2, Abhd14b, Abhd2, Abi1, Acox1, Acox2, Acsl1, Acsl4, Acy1, Adhfe1, Adi1, Adora3, Ahcy, Akr1c14, Akr1c3, Akr1d1, Akr7a3, Alcam, Anapc5, Anpep, Aox1, Apoa5, Apoc1, Araf, Arf4,
Arf5, Arl5a, Atp13a1, Atp2b1, Atp5pb, Atp6v0b, Atp6v0e2, Atp6v1a, Azgp1, Baat, Bmp1, C1qa, C1qbp, C9h2orf69, Cbs, Ccl22, Cd1d1, Cd3d, Cd74, Cdip1, Cdv3l1, Cebpa, Cept1, Churc1, Cideb,
Cisd1, Clic2, Cltc, Cmc1, Cmpk1, Col18a1, Col2a1, Copb2, Cope, Cops4, Cops9, Cpd, Crot, Cth, Ctsl, Cxcl11, Cxcl9, Cxxc5, Cyb5a, Cyp3a23-3a1, Dcxr, Ddc, Ddx1, Decr1, Dhtkd1,
Dmgdh, Dnajb9, Dnajc12, Dohh, Dpyd, Dstn, Dusp7, Dyrk2, Eef2, Ehhadh, Eif2s1, Eif4a1, Eif5, Emc3, Enpp1, Erlin1, Esd, Etnk1, Fads1, Fah, Fahd1, Fahd2a, Fam98a, Fbxl5, Fbxo9,
Fgb, Fmo5, Foxa2, Ftcd, G0s2, G3bp2, Gadd45a, Galnt2, Gamt, Gc, Gclc, Gda, Gjb1, Glod5, Gls2, Gnai3, Grhpr, Gsr, Gstm1, Gsta3, Gstt3, Gucy1b2, Guk1, Hadh, Hadhb, Hmgcs1,
Hnrnpa1, Hp, Hspa13, Hspa5, Hspa8, Ibsp, Icam1, Idi1, Inpp5b, Insig2, Ipo4, Irf1, Itih3, Itih4, Ivd, Khdc4, Klkb1, Kmo, Lamp1, Lcat, Ldha, Ldhal1, Litaf, Lman1, LOC366772,
Lrp6, Maf, Maob, Marchf6, Mat1a, Mbd3, Mbl1, Med23, Mgat1, Minpp1, Mlycd, Mob4, Mpc1, Mpst, Mrfap1, Mrpl17, Mst1, Mtarc1, Myh9, Nfe2l2, Nipsnap1, Nipsnap3a, Nit2, Nlgn2, Nmt1,
Nqo1, Nr1i2, Nsdhl, Nudt4, Osgin1, P4hb, Papss2, Pgcka1, Pgrmc1, Phb2, Plau, Plg, Plk2, Plpbp, Polg, Popdc2, Ppa1, Ppp1cb, Ppp1r3c, Ppp2r1b, Prdx1, Prkab1, Prlr, Psma1, Psma6,
Psmc5, Psmd2, Psmd9, Psme1, Ptpn21, Rack1, Rad23b, Rarres2, Rcbtb2, Rcl1, Rdh16, Retsat, Rexo4, RGD1561181, RGD1563521, RGD1564906, RGD1565157, Rhoa, Rnps1, Rpl10, Rpl18, Rpl6, Rps15, Rps19, Rps3a,
Rps6, Rraga, Rrp15, RT1-Da, Sccpdh, Scp2, Sdhd, Sds, Selenow, Serp1, Serpina3c, Shmt2, Sigmar1, Slc25a3, Slc25a30, Slc2a2, Slc31a1, Slc37a4, Slc38a3, Slc40a1, Slc6a13, Smpd1, Snx3, Snx5, Sod1,
Spp2, Srd5a1, Srrm2, Srsf11, Srsf5, Stac3, Stard10, Stmp1, Strip1, Sub1, SULT1C1, Sult1e1, Sult2a1, Swi5, Tacr1, Tbce, Tfam, Tfrc, Tmcc2, Tmed2, Tmem14c, Tmem183a, Tollip, Tpt1, Trim28,
Trir, Tsku, Ube2b, Ubqln1, Upb1, Uso1, Vdac2, Vegfa, Vrk3, Yif1a, Zfand6, Zfhx4, Zfp469, Zfp598

Down-regulated or lower (310):
A2m, Aadat, Acaa1b, Acaa2, Acad8, Acadl, Acads, Acadvl, Acly, Acp2, Acsm2, Acss2, Acta2, Acyp1, Adh1c, Adipor2, Adra2b, Aif1, Akap4, Alb, Aldh6a1, Amacr, Amfr, Ammecr1l, Anapc11,
Ang, Apcs, Apoa1, Apoa2, Arg1, Arhgef19, As3mt, Asgr1, Asgr2, Atp5f1a, Atp5f1c, Atp5po, Atp6v1c1, Avpr1a, Bcap31, Bkgd, Bnip3l, Bola1, Bri3, Bsg, C18h18orf32, C1qc, C2, C3, C4bpa,
C5h1orf50, C9, Ca3, Calm2, Cavin3, Ccdc167, Ccl6, Cd14, Cd302, Cd63, Cdh1, Cdo1, Cela1, Cfi, Chmp5, Chpt1, Cisd3, Clpx, Comt, Cox7b, Cp, Cpb2, Csad, Cxhxorf38, Cycs,
Cyp1a2, Cyp2a2, Cyp2c11, Cyp2c22, Cyp2e1, Cyp2f4, Cyp3a18, Cyp51, Cyp7a1, Degs1, Depp1, Dgat2, Dio1, Dlc1, Uox, Dpys, Dram2, Ebpl, Echdc1, Echdc2, Eci3, Eef1b2, Enpp3, Erp29, Etfb,
F10, Fabp1, Fads2, Fam162a, Fasn, Fcgrt, Fcna, Fetub, Fkbp11, Fmo1, Fth1, G6pc1, Gars1, Gbe1, Gckr, Glul, Glyatl2, Gmppa, Grpel1, Gsta2, Gys2, H1f0, Haao, Hacl1, Havcr1,
Hmga2, Hprt1, Hrg, Hsd17b10, HSD3B, Hspb3, Hspe1, Immt, Isca2, Kat2b, Kcna2, Kctd6, Khk, Klf9, Kynu, Lamp2, Lamtor2, Ldhd, Lhpp, Lipc, LOC100125365, LOC120101643, LOC685548, Lrp1, Luc7l2,
Mal2, Map2k5, Mdh2, Mgmt, Mgst1, Mif, Mpp1, Mrpl15, Mrpl16, Mrpl45, Mrpl9, Mrps23, Mrps5, Mrps7, Mterf4, Myadm, Naxe, Ndufa3, Ndufb10, Ndufb11, Ndufb5, Ndufb7, Ndufb8, Ndufs2, Ndufs7,
Ndufv2, Nme2, Nnt, Nptxr, Nrep, Nudt21, Nupr1, Oplah, Orm1, Os9, Osbpl9, Otc, Pabir1, Pah, Park7, Paxx, Pbld1, Pck1, Pecr, Peli1, Pemt, Perp, Pfdn1, Pgap6, Pgls,
Pigr, Pklr, Plpp3, Pmvk, Pnrc1, Pc, Polr2f, Polr2i, Pon1, Ppcs, Ppp1ca, Ppp4r3a, Prdx2, Prelid1, Prodh1, Prodh2, Prph, Psma4, Psma5, Psmb3, Psmb7, Psmd3, Psme4, Psmg1, Pttg1ip,
Pxmp2, Rab17, Rbp1, Rdh11, Rdh7, Reep6, Reln, Rnase4, Rnf10, Rpl10a, Rpl12, Rpl32, Rpl39, Rps10, Rps17, Rps8, Rpsa, Samm50, Sar1b, Scn4a, Sdhb, Selenof, Selenoh, Selenop, Serf2,
Serpina10, Serpina3m, Serpina3n, Serping1, Slc10a1, Slc17a5, Slc19a2, Slc22a1, Slc22a18, Slc38a2, Slc39a4, Slco2b1, Slpi, Smad5, Snx24, Son, Sparc, Sptbn1, Stat2, Stat3, Stt3b, Sult1a1, Sumo3, Taldo1, Tbca,
Tgoln2, Timm8a1, Tm9sf2, Tmed10, Tmed7, Tmed9, Tmem150a, Tmem176a, Tmem205, Tmem218, Tmem223, Tmem256, Tmem50a, Tmem97, Tmub1, Tnfsf12, Trap1, Tst, Ube2r2, Ubxn6, Ugdh, Ugp2, Ugt2b15, Uqcrc2, Uqcrh,
Use1, Vmp1, Vtn, Wdr1, Wfdc2, Ybx3, Yipf1, Ypel3, Zfp354a, Zfp36l1
